Organism: Homo sapiens
Source: Enrichr library LINCS L1000 Chem Pert
Set type: genes differentially expressed after treatment with a drug or compound
Resource: https://clue.io/

Up-regulated or higher (83):
ABR, ADH5, AHCYL2, AK2, AKAP8L, AMT, AMZ2, AP2S1, APOE, ASRGL1, AURKB, BTNL2, C5, C6orf62, CAMKK2, CCDC144A, CCL25, CDHR1, CLCC1, CLN3, CNOT8, DAPK1, DCTN5, DICER1, ERLIN1,
HEMK1, HOMER2, HSP90B1, IFI44L, IMPG1, IRS4, ITGA5, KAT7, KHDRBS3, KLHL27, L1CAM, LAP3, LIMCH1, MAPRE3, MSX1, NPEPL1, NPM1, NPM3, NPR2, NR0B1, NR0B2, NR2E3, NREP, ODR4, P4HA2,
PKLR, PLS1, PLXNA1, POLD4, PPP2R2D, PRX, PRY, PTK2B, REEP4, RFX1, RGS9, RPA1, RPL18, RREB1, SEC63, SERPINB13, SLC3A2, SOD2, SPINK2, SPPL2B, SRC, SSTR3, SYNGR3, TBC1D1, TCF20,
TCP10L3, UBE2C, UBQLN2, VEGFA, WNT7A, XK, XRCC4, ZNF586

Down-regulated or lower (44):
ADM, AGK, AKT1, ALCAM, ALX3, ASB1, ASF1B, ATP2C1, CA14, CALM1, CCDC33, CCDC40, CCHCR1, CCL5, CDKN2D, CDT1, CEP57, CISD1, DAXX, DCAF8, DCP1A, EBP, EGFR, EYA2, FBN1,
FDFT1, GGA1, HCN2, JADE2, KEAP1, LSR, MAPKAPK2, NALF2, POP4, PTPN1, RAC2, RTN2, TXNL4B, ZNF451, ZNF783, ZNF79, ZNHIT2, ZNHIT3, ZNHIT6

Gene set: CPC012 A375 6H-BRD-K30993697-10.0
